Organism: Homo sapiens
Source: Harmonizome dataset Tahoe Therapeutics Tahoe 100M Perturbation Atlas
Set type: drug perturbation
Association: gene-drug perturbation associations by differential expression of gene following drug perturbation
Measurement: gene expression by RNA-seq

Increased expression (40):
ANKRD11, NCOA3, TAF1D, HSP90AB1, ARID4B, RBM39, THSD4, ZNF292, KCNMA1, SF3B1, EGR1, HNRNPU, WAC, RBM25, GBE1, MKLN1, HNRNPA2B1, MED13L, KMT2C, PTPRM, SENP6, RPS6, NEBL, HNRNPC, HSP90B1,
ZSWIM6, NFKB1, FNDC3B, PTMA, PABPC1, SBF2, HSPA5, NEDD4L, DSCAM, IGFBP3, JMJD1C, ERO1A, GPRC5A, SERPINE1, TPM4

Decreased expression (29):
VIM, FN1, GAPDH, NDRG1, AGAP1, EGFR, TMSB10, EXT1, CXCL8, FTL, AKAP12, TRIO, RPS3, CD44, PRKCA, ITGB1, USP34, PTK2, ZBTB20, ASPH, MYO1E, LDHA, SQSTM1, ERC2, RAD51B,
MT2A, YWHAZ, SLC38A1, MYO6

Set: Tirabrutinib_NCI-H596
Tirabrutinib perturbation in NCI-H596 cell line (Tahoe Therapeutics)
